Organism: Homo sapiens
Source: Harmonizome dataset Tahoe Therapeutics Tahoe 100M Perturbation Atlas
Set type: drug perturbation
Association: gene-drug perturbation associations by differential expression of gene following drug perturbation
Measurement: gene expression by RNA-seq

Increased expression (100):
NDRG1, FOS, MCL1, EGR1, MED13L, NUP58, GRB10, PLOD2, TPD52, ERRFI1, VEGFA, FNDC3B, APLP2, KMT2E, PABPC1, KTN1, ZNF292, JAM3, CA8, ADAM17, TPM3, TOP2A, CCNL1, TPM4, CTNNA1,
P4HB, STAT3, REV3L, MIDEAS, MYH9, PCBP2, PUM2, DYRK1A, PSME4, SLF1, POLR2A, MBNL2, FOSB, FAM13A, FHIP1A, NUF2, PHLDA1, ASPH, RBPJ, PIAS2, P4HA1, GPCPD1, RNF145, GBE1, RREB1,
XPO1, CHGB, WDR45B, UBA6, PICALM, MNAT1, SLC7A5, CD24, JUN, NUFIP2, EGLN1, RNPS1, TENT5A, DNAJB6, VMP1, ANP32E, EZH2, SREBF2, NFKBIZ, RTN4, KDM6A, PKM, NAMPT, BTAF1, PLEKHA1,
UBE2D3, FAM162A, AZIN1, HP1BP3, ITGB1, HIVEP2, G2E3, YTHDC1, HUWE1, EIF5, RCOR1, PTPN12, RHOA, ACSL3, ARHGAP29, AP1G1, AHR, WDFY2, CDK8, PGAP1, ATAD2, EGLN3, PHC3, MBOAT2, TSPYL2

Decreased expression (100):
PDE10A, NALF1, RIMS2, NKAIN2, GRIK1, SNTG1, KCNB2, FGF14, SMYD3, NRG1, NCKAP5, HSPA5, GPC6, PLCB1, ADARB2, CNTNAP2, SLC7A2, GPC5, STAT1, ADGRL2, TENM1, PCSK1, TSHZ2, ENO1, MT2A,
FTL, PDE4B, IGF1R, HSP90AA1, SLC35F4, RPH3AL, GAPDH, ZBTB20, PHF14, RPS21, PTMA, CALCA, GDAP1, IFI6, WWOX, MDGA2, STXBP5, MYCBP2, SYT1, SASH1, PDE4D, SCFD2, CNKSR3, CACNA2D1, RNF213,
RALYL, LSAMP, NPAS3, KIAA0825, PITPNM2, PRKDC, PEX5L, SGIP1, VGF, RPLP1, COL22A1, GNL3L, ZBTB7C, RGS7, NBEA, ACTG1, ARB2A, PITPNC1, RPS6, RPL38, RPS8, PCSK2, KCNMB3, KCND2, ASIC2,
MMP26, TMSB10, SYNE2, RIGI, SIK2, FHIT, PCDH9, UBB, KCNH7, FAAH2, DGKB, KCTD8, RPS27A, RPL26, RPL37A, ZNF804A, HMGB1, FNDC3A, RPL4, NLGN1, RPL11, SPIDR, STAU2, GPHN, RPS3

Gene set: Benproperine (phosphate)_SHP-77
Benproperine (phosphate) perturbation in SHP-77 cell line (Tahoe Therapeutics)
